Organism: Homo sapiens
Source: Enrichr library LINCS L1000 Chem Pert
Set type: genes differentially expressed after treatment with a drug or compound
Resource: https://clue.io/

Up-regulated or higher (50):
RHAG, NTRK2, HNRNPA3, ZNHIT1, CLEC16A, GP2, HUNK, ZNF93, ZZZ3, PRG4, ITIH4, MAP2K2, DBI, CCND2, ARID4B, DICER1, CPOX, CUL4B, GABBR2, POLR1HASP, ATP6V0E1, ZZEF1, PWP1, HTR5A, CHAC1,
ZNF839, NBR1, NOX1, ZRSR2, SLC25A13, TAPBPL, ALDH3A1, GJD2, ZNRF4, NCR3, ATRAID, JUN, CYP1A2, CSK, CFAP68, DDX4, ABR, TCEAL4, TDRD3, IL12A, HTR2C, HUS1, MTMR7, CLIP1, MEIS3P1

Down-regulated or lower (25):
ARMC9, FRMPD4, NOTCH1, CPNE3, KLF3-AS1, ABHD2, CARMIL1, ZWILCH, FMO2, GNB5, NR0B2, GAPDH, ASRGL1, CD164, SMYD3, LST1, APEH, ALDH3B1, CACNB1, ERBB3, IFNA2, IGFBP3, DHRS12, ADH5, ALDH6A1

Set: CPC018 MCF7 24H-sirolimus-10.0
